# CRCGN016_MCF10A.TP53.M_24H:F01

Organism: Homo sapiens
Source: Harmonizome dataset Carcinogenome Chemical Perturbation Carcinogenicity Signatures
Set type: small molecule perturbation
Association: gene-small molecule perturbation associations by differential expression of gene following small molecule perturbation
Measurement: gene expression by L1000 assay

hc blue no. 2 100.97 um perturbation at 24 h in MCF10A.TP53.M (Carcinogenome)

Increased expression (9):
CCDC92, CEBPA, ABHD6, PMM2, DCUN1D4, RAB21, CEBPD, CHAC1, NFKBIE

Decreased expression (10):
CDC20, KIF14, PPIC, RPIA, TEX10, NLRP4, SORBS3, IQGAP1, DNAJC15, ARHGEF2
